Setd5 Preserves Fidelity Wiring GSE127004 1
Mus musculus, Enrichr library RNAseq Automatic GEO Signatures Mouse

Study: GSE127004
Set type: genes differentially expressed between conditions of a GEO RNA-seq study

Up-regulated or higher (250):
2310057M21Rik, Aak1, Abce1, Abl2, Acaca, Acer3, Acsl3, Acsl4, Adgrb3, Ahctf1, Ahnak, Akap11, Alms1, Anapc1, Ankrd12, Anln, Ano6, Anxa2, Ap1g1, Apc, Arfgef1, Arhgap31, Arid2, Armcx4, Ash1l,
Aspm, Astn1, Atf7ip, Atic, Atp13a3, Atxn2l, Birc6, Brca2, Cacybp, Calu, Camsap2, Capn2, Ccnd1, Ccnd2, Cct5, Cct7, Cd109, Cdc42bpa, Cdc73, Cenpe, Cenpf, Cep170, Cep350, Chl1, Chst2,
Clasp1, Clic1, Cnot6l, Copa, Cspp1, Dbi, Dcaf8, Dclk1, Dcph1, Diaph1, Dlgap5, Dnaja2, Dnajc13, Dock7, Dst, Dusp6, Dync1h1, Echs1, Eif3d, Eif4g1, Eno1, Eprs1, Fbn1, Fbn2, Fn1,
Galnt7, Gas2l3, Gigyf2, Glg1, Gm15459, Gm4735, Gm5537, Gmps, Gnai3, Golga3, Gpd2, Gpi1, Gprasp1, H1f3, Haus6, Hdlbp, Heatr1, Hectd1, Hipk1, Hjurp, Hk1, Hmgcr, Hspa14, Hspd1, Hspg2,
Iars2, Idh1, Ier5, Igf2r, Igfbp2, Igfbp5, Rif1, Insr, Ipo9, Iqgap1, Itgav, Itgb1, Itpr1, Ivns1abp, Jmjd6, Kcnc1, Kif14, Kitl, Knstrn, Kntc1, Kpna2rt, Lamc1, Larp4, Ldha, Ldlr,
Limch1, Lrrfip1, LTO1, Map1b, Map4k4, Pcm1, Mcm3ap, Mcmdc2, Mdm2, Mdm4, Mdn1, Med12, Mest, Mga, Atr, Mpdz, Mrpl15, Msh6, Msn, mt-Nd4, mt-Nd4l, mt-Nd5, mt-Nd6, Mtrex, Mybbp1a,
Mybl1, Mycbp2, Myh10, Myh9, N4bp1, Nav1, Nav3, Nbea, Nbeal1, Ncam1, Nckap5, Ndufs1, Ndufs2, Nnt, Nrdc, Ola1, Osbpl8, Oxr1, Parp1, Pbxip1, Pcdh15, Pcna, Pfkm, Phf3, Phgdh,
Pkn2, Plec, Plk2, Plxna2, Pmpcb, Polg, Pou3f3, Ppm1g, Ppp1r12a, Ppp1r9a, Prc1, Prpf8, Prr14l, Prrc2c, Psd3, Psmd1, Psmd14, Ptk2, Ptp4a1, Lars1, Rab3gap2, Racgap1, Ranbp2, Rasal2, Rbms3,
Rnf213, Rock1, Rpl19, Rpl31, Sdha, Sf3b1, Rfc1, Slc38a1, Slc5a3, Slc6a1, Smc2, Specc1, Stt3b, Syncrip, Tanc1, Tcaf1, Tead1, Tecpr1, Tfrc, Tjp1, Tkt, Tmbim1, Tmed5, Tmem38b, Tnc,
Tnks, Tpp2, Tpr, Trib1, Trim24, Trim9, Tti2, Ubr3, Uggt1, Usp24, Usp47, Utp14b, Utp20, Utrn, Vars1, Vcan, Vcpip1, Vps13d, Wdr26, Wnk1, Yme1l1, Zc3h13, Zfp451, Zfp462, Zfp638

Down-regulated or lower (250):
F2r, Ddx17, Bpnt2, Prkaca, Bag6, Tceal8, Yap1, Slc25a3, Pcdh10, Txnip, Pign, Atrn, Nbr1, Copz1, Mtch2, Ncor1, Hadha, Scd2, Fads1, Nxf1, Tgoln1, Ddx6, Actb, Purb, Atp2c1,
Hsd17b12, Thrap3, Rps6kb2, Sf3b2, Calcrl, Wasl, Rpl3, Cd24a, Atp9b, Cert1, Rps7, Peg3, Rsrp1, Rpn2, Fabp7, Chek2, Gnb1, Med14, Rap1gds1, Hadhb, Ywhab, Msh4, Ptn, Dtnb, Rfc5,
Usp4, Ybx1, Map1lc3b, Ssbp2, Xpot, Tbl1xr1, Map4, Prpf19, Arhgap35, Jak2, Jmjd1c, Itgb8, Rbbp4, Cbx5, Pcnx3, Rbm3, Nfia, Zswim8, Kif15, Rac1, Arhgef7, Hacd1, Sparc, Ubfd1, Eeig2,
Pdia4, Fam120a, Zfp706, Washc5, Twf1, Gnas, Mta2, Rbm5, Dynll1, Eif1, Idi1, Miga1, Hmgn1, Lrrc58, Bcan, Pten, Rps20, Gm13722, Gm10163, Kdm4a, Sec61a1, Sec63, Gys1, Gatad2b, Magt1,
Hdac2, Cdc42, Gpt2, Aff4, Nktr, Numa1, Rfx3, Pak2, Wdr82, Hnrnpul2, Lrrc17, Ube2l3, Paip2, Uba52rt, Mia2, Taf2, Trim28, Fbf1, Rpl41, Cdc42se2, Gsk3b, Gldc, P2rx4, Ahcyl2, Fbln2,
Rpl27a, Tmsb10, Rhoa, Ube2k, Sf1, Crebzf, Scd1, Ubqln1, Brap, Glyr1, Mib1, Sox6, Matn2, Plcd4, Ralgapa1, Mlc1, Spen, Nip7, Pogz, Gak, AC132444.6, Sox8, Pik3c2a, Cfl1, Hexd,
Dicer1, Stat3, Olig1, Marcks, Ndufab1, Arpc4, mt-Atp8, Hnrnpdl, Tomm22, Cpa6, Prkcq, Zmpste24, Brd2, Uba1, Ppp1r14b, Ube2i, Celsr1, Aldoc, Oga, Zfp24, Fam222b, Lrig1, Elavl1, Sec16a, Dnajb5,
Dusp11, Ttc9c, Selenof, Leng8, Tax1bp1, Psat1, Wdr19, Hnrnpa3, Taok1, Rps14, Msi2, Hipk2, Bscl2, Gm8113, Chmp5, Nfib, Scai, Ccdc50, Chd7, Bdp1, Nptn, Myo10, Bahcc1, Gnai2, Ide,
Mcoln1, Tnik, Snx5, Usp7, Ythdf2, D5Ertd579e, Stox2, Serpinh1, Dennd5a, Tubb2b, Rtn1, Ptpn11, Dhcr24, Rps9, Fscn1, Ganab, Cyb5r4, Tmbim6, Brd7, Tpm3, Iffo1, Slc25a5, Iftap, Slc3a2, Adh5,
Rpl6, Sardh, Fads2, Dgkd, Npas3, Epm2aip1, Rpl17, Fnbp1l, Pld2, Tmsb4x, Ckb, Tcf4, Cluh, Coro1c, Skp1, Ppfia1, Pld1, Ncaph2, Actg1, Ppp6r3, Sesn3, Arl6ip1, Plod1, Ankrd10, Dvl2
